Organism: Homo sapiens
Source: Harmonizome dataset LINCS L1000 CMAP CRISPR Knockout Consensus Signatures
Set type: gene perturbation
Association: gene-gene associations by differential expression of gene A following perturbation of gene B
Measurement: gene expression by L1000 assay

Increased expression (250):
RPS4Y1, EIF1AY, KDM5D, DDX3Y, C7, S100A7, XPO7, RNF167, TFPI, DEFB1, STOM, SELL, SORD, SFRP1, LGALS13, CXCL12, USP9Y, OLFM1, AK4, SERPINA3, IGFBP5, LGALS3BP, LSM5, WASHC4, TGFBR2,
MAL, KYNU, PDE4B, DPYD, TYRP1, LXN, NUCKS1, ASCL1, CD93, COG7, NR2F2, GYPC, ALCAM, IKBKE, DHTKD1, PLN, S100A8, A2M, SERPINB2, AKR1B10, LTA4H, CCNG1, CARHSP1, SERPINB4, STAT3,
RPL36, KRT1, CD53, EIF4B, PEBP1, ISL1, TSPAN31, ANKS1B, NQO2, ASH2L, ATP1A1, LAPTM5, PDIA3, EEF1A2, IGF1, ST3GAL6, ARID4A, LCP2, SRPX, ERLIN2, MEN1, ATP5PD, CASP1, OGFOD1, ACP3,
ALDH1A3, BCL2, BST2, RHOB, AOX1, RPL26, PRKCQ, KLK13, LY86, FCGBP, NR1H2, CAPZB, GREB1, PLPBP, GNA13, APOC2, PNMA2, CD300A, EXOC5, SERPINF1, ITM2A, RARRES2, JPT1, ATP6V1D, PI3,
CNTN1, KLK12, ARG1, RPS27L, DARS2, PCTP, IFI16, PCLAF, RNF144A, ALDH1A2, CAND1, DEFB4A, CHEK2, CSDE1, ANXA6, LORICRIN, MTHFD1, SLC5A6, ACTB, HAL, RNASE6, TACSTD2, CA14, RAD23B, TARBP1,
SYK, TUBB2A, SNX10, PDZK1IP1, ATP10B, VKORC1, NDFIP1, S100A9, RPS17, IMPDH2, NIBAN1, RBBP4, DNAJB4, HLA-F-AS1, DCXR, IL6ST, HSPD1, THBD, TACC1, WFDC1, POLR3G, PCYOX1L, F12, FABP7, KRT2,
SRSF1, RDH11, AKT3, LYVE1, TRIB2, ENO2, CCDC47, TYR, CELSR2, COX7C, CCNA2, PJA2, NUDT21, SET, ZDHHC6, GALNT6, BCL2A1, LST1, DLST, JPT2, MGP, RGS5, NUSAP1, PPP3CB, NCKAP1L,
ADGRG6, SPINK5, THOC7, PARM1, KCTD20, FAM162A, RPS26, PEG3, SERPINB3, AGPAT1, SLCO2A1, ATP6V1B2, TMED2, CD74, ZBTB16, IFIT5, SLC39A8, ESD, DNASE1L3, TTTY15, LMNB1, MRPL36, PITPNC1, MEIS2, ALDH9A1,
LMO3, SPARC, PTPN9, COL15A1, GPR65, PIPOX, EDEM3, MYH10, IFI44L, RHOBTB1, TRPV2, MPDZ, RMND1, GIMAP5, MCFD2, SLC25A37, RAC2, BCHE, BHMT, DIAPH2, RSL1D1, PTGER3, GATC, IFI27, PRPH,
RPL14, RARRES1, GSTO1, FXYD6, LDB2, ETFB, MYO1C, SPTSSA, ARHGDIB, ATP8B4, TNKS2, UQCRC2, RELN, CLIP1, HPD, ACSM5, PMEL, RLIG1, NDUFA7, RCBTB2, GLYAT, PBX1, SUB1, DPYS, B3GNT2

Decreased expression (248):
XIC, SMC1A, NFATC3, SCGB2A1, CCN2, PERP, AMDHD2, SLC38A1, AKR1C3, MYO6, MET, AGR2, DOCK9, PLAAT3, KDM6A, ASNS, MAP7, TM4SF1, PUF60, KLF5, COMP, MAGEA3, CHAC1, CHI3L1, POSTN,
STK26, FTH1, FOXG1, LOXL1, EPCAM, KRT17, DSP, PLCB1, KRT19, BAD, DDX3X, TPSAB1, SCGB1D2, KRT7, TUFT1, MXRA7, CD9, H1-2, PKP2, MDK, STC2, DACH1, PILRB, STK39, PLXND1,
NDUFV1, AGAP1, MAGEA1, AKAP9, SERPINA1, ANKRD11, WIF1, LRRC1, MECOM, NEAT1, HMGCS2, ARNT2, PDGFRA, PUDP, NEDD9, OFD1, BHLHE41, GRIA2, SLC20A1, LAMA5, NCALD, CRIP1, CCN3, EIF1AX, GOLIM4,
NECTIN3, EFHC1, MTCL1, SERPINI1, TAP1, TPD52L1, PAN2, TMPRSS4, INHBA, ITGBL1, ASS1, BMP2, SMAD7, SKIC2, GSDMB, HEPH, SGCE, DDAH1, AKR1B1, PTGS2, MAEA, NNMT, SULT1C2, RELB, RAB9A,
PRKCZ, BTBD3, LEF1, GADD45A, EGFL6, SIK1, PLEKHM1, KRT20, MAGEA12, NAXD, P4HTM, UBA1, AMIGO2, EPS8L2, PNKP, ZNF395, EFNB2, GPNMB, H2BC12, CCNE1, KIF5B, LTF, RGS13, HMGN3, CP,
FOLR1, PLA2G7, MAGEA4, PLEC, CPSF1, MAGEB2, VEGFA, SCGB2A2, TSPAN12, TOB1, BUD31, PEG10, PPFIBP2, GNA11, FIP1L1, LIMK2, ABCG1, BIK, TCIM, PLEKHB1, PLXNA1, CCNG2, MID1, GOLGA8A, UGT8,
DCLK1, CARD10, BRD4, ELF3, TMSB15A, PALM, ZNF415, OSBPL10, LRPAP1, COL2A1, GABRP, KDELR3, ETNK1, EMP1, SLC26A3, RALGPS1, ABHD3, PRSS8, DYNC2H1, PPP1R9A, LTBP2, DGAT1, EPB41L4B, SOX9, TXLNA,
DGKZ, THBS3, PHACTR2, CLIC5, TNFRSF21, PTN, MYRF, CHKA, ZRSR2, GALNT3, CDS1, SLC3A2, CLIC3, EZR, DNAJB2, SDC4, MAGED1, MCM7, CD40, HMOX1, VTCN1, LGALS4, MEP1A, COL16A1, SI,
TCF4, SPINT1, FZD10, CHST2, CDR2L, EIF2S3, KDM5C, BCL2L1, SGK1, QPCT, FOXD1, VCAM1, SYNJ2, TCTA, PPFIA1, OBSL1, RBCK1, TGFBI, PXDC1, TCIRG1, PDCD6, CTNND1, ID1, SCRIB, HES1,
PPARG, ACTN4, TNS3, EFHC2, LY6E, C3orf52, SPATA20, CYP4B1, AKT1, EML3, GPAA1, FNDC3B, FADS3, RNF6, FGFR2, GRK2, SYCP2, AKAP8L, ELAPOR1, CIAO3, LY75, CDH17, CLDN4

Gene set: LRRC4C
leucine rich repeat containing 4C. NGL1 is a specific binding partner for netrin G1 (NTNG1; MIM 608818), which is a member of the netrin family of axon guidance molecules (Lin et al., 2003 [PubMed 14595443]).[supplied by OMIM, Mar 2008] (NCBI Entrez Gene Database, 57689)
Link: https://ncbi.nlm.nih.gov/gene/57689
